# CPC019 PC3 24H-BRD-K49010888-10.0

Organism: Homo sapiens
Source: Enrichr library LINCS L1000 Chem Pert
Set type: genes differentially expressed after treatment with a drug or compound
Resource: https://clue.io/

Up-regulated or higher (85):
- ADAR (adenosine deaminase RNA specific)
- ADH5 (alcohol dehydrogenase 5 (class III), chi polypeptide)
- ADRA2B (adrenoceptor alpha 2B)
- AKR1C2 (aldo-keto reductase family 1 member C2)
- ALDOB (aldolase, fructose-bisphosphate B)
- APOE (apolipoprotein E)
- ARHGAP19 (Rho GTPase activating protein 19)
- ARHGAP22 (Rho GTPase activating protein 22)
- ARID1A (AT-rich interaction domain 1A)
- ASIC2 (acid sensing ion channel subunit 2)
- ASMTL (acetylserotonin O-methyltransferase like)
- ASRGL1 (asparaginase and isoaspartyl peptidase 1)
- ATF1 (activating transcription factor 1)
- ATP1A1 (ATPase Na+/K+ transporting subunit alpha 1)
- ATP2B1 (ATPase plasma membrane Ca2+ transporting 1)
- ATP6V0A1 (ATPase H+ transporting V0 subunit a1)
- ATP6V0A2 (ATPase H+ transporting V0 subunit a2)
- ATXN1 (ataxin 1)
- ATXN10 (ataxin 10)
- ATXN2L (ataxin 2 like)
- BBIP1 (BBSome interacting protein 1)
- BCR (BCR activator of RhoGEF and GTPase)
- BIN3-IT1 (BIN3 intronic transcript 1)
- CA4 (carbonic anhydrase 4)
- CACNA1D (calcium voltage-gated channel subunit alpha1 D)
- CAMK2B (calcium/calmodulin dependent protein kinase II beta)
- CAPN9 (calpain 9)
- CASP6 (caspase 6)
- CCDC144A (coiled-coil domain containing 144A)
- CCR1 (C-C motif chemokine receptor 1)
- CD40 (CD40 molecule)
- CDHR1 (cadherin related family member 1)
- CEP72 (centrosomal protein 72)
- CIZ1 (CDKN1A interacting zinc finger protein 1)
- CLDN7 (claudin 7)
- CLEC4A (C-type lectin domain family 4 member A)
- CNKSR1 (connector enhancer of kinase suppressor of Ras 1)
- CREM (cAMP responsive element modulator)
- CTRB2 (chymotrypsinogen B2)
- CTSB (cathepsin B)
- CYP2R1 (cytochrome P450 family 2 subfamily R member 1)
- CYP2W1 (cytochrome P450 family 2 subfamily W member 1)
- DEFB1 (defensin beta 1)
- DNMT3L (DNA methyltransferase 3 like)
- DPT (dermatopontin)
- DR1 (down-regulator of transcription 1)
- EDEM3 (ER degradation enhancing alpha-mannosidase like protein 3)
- EHD4 (EH domain containing 4)
- ELP3 (elongator acetyltransferase complex subunit 3)
- ESR1 (estrogen receptor 1)
- ETV2 (ETS variant transcription factor 2)
- FAIM (Fas apoptotic inhibitory molecule)
- FAM149B1 (family with sequence similarity 149 member B1)
- FBLN1 (fibulin 1)
- FOXC2 (forkhead box C2)
- FZD3 (frizzled class receptor 3)
- GREM1 (gremlin 1, DAN family BMP antagonist)
- GTF2F1 (general transcription factor IIF subunit 1)
- GYS1 (glycogen synthase 1)
- HDAC6 (histone deacetylase 6)
- HIGD2A (HIG1 hypoxia inducible domain family member 2A)
- HNRNPDL (heterogeneous nuclear ribonucleoprotein D like)
- HNRNPH3 (heterogeneous nuclear ribonucleoprotein H3)
- HSD17B11 (hydroxysteroid 17-beta dehydrogenase 11)
- ID4 (inhibitor of DNA binding 4)
- IL22RA1 (interleukin 22 receptor subunit alpha 1)
- JPT2 (Jupiter microtubule associated homolog 2)
- KIF1C (kinesin family member 1C)
- NOS3 (nitric oxide synthase 3)
- OR2B2 (olfactory receptor family 2 subfamily B member 2)
- PKP3 (plakophilin 3)
- PLS1 (plastin 1)
- PPP6R1 (protein phosphatase 6 regulatory subunit 1)
- PRKCI (protein kinase C iota)
- PSIP1 (PC4 and SRSF1 interacting protein 1)
- PTK2B (protein tyrosine kinase 2 beta)
- RTN3 (reticulon 3)
- SIRT3 (sirtuin 3)
- SMARCA4 (SWI/SNF related BAF chromatin remodeling complex subunit ATPase 4)
- SMC1A (structural maintenance of chromosomes 1A)
- SNCA (synuclein alpha)
- TATDN2 (TatD DNase domain containing 2)
- UNC93B1 (unc-93B1 regulator of TLR signaling)
- VWA7 (von Willebrand factor A domain containing 7)
- ZC3H7B (zinc finger CCCH-type containing 7B)

Down-regulated or lower (105):
ACTB, ADAM12, ADAM3A, ADAM5, ADGRE3, ADRB2, ALAD, ALDH9A1, ALDOA, AMD1, AMH, ANKRD36BP2, ANXA2, APOC4, ARL1, ASB1, ASGR2, ASIC3, ATG4B, ATP5PB, ATP6V0A2, ATP6V1D, ATP8B4, AURKA, BCL2L1,
BSPRY, C2CD2, C8A, CADM4, CATSPERZ, CCT3, CCT5, CD86, CEACAM7, CENPA, CENPC, CES3, CHD9, CLEC1B, CLSTN1, CNOT4, CNTLN, COA1, COASY, COL5A1, CTTN, DAXX, DDOST, DDX5, DEGS1,
DNAJC4, DPP6, DSCC1, DUSP3, EED, EGFL6, EIF4EBP1, EML3, EPHB2, ETV1, EVX1, EXOSC2, FBN1, FCMR, FER1L4, FGFR2, FHL1, FLJ11292, FLNB, GABRG2, GFI1B, GGTLC2, GRAMD4, GUCA2B, GUCY1A2,
HFE, IKBKE, JADE2, JMJD6, LAGE3, LINC00652, LRP10, MYL9, NIPSNAP1, OR10J1, PARP1, POU2F1, PRDX6, PRKACA, PRR15L, RAB27A, RTL10, SH3BP5, SINHCAF, STAT5B, TIMM17B, TMEM242, TPD52L2, TUBB6, UBE3B,
ZC2HC1C, ZMYM2, ZNF821, ZNF862, ZNF91
